Gene list: AW-16-2259_0.01uM
Species: Homo sapiens
Database: Harmonizome dataset NIBR DRUG-seq U2OS MoA Box Gene Expression Profiles
Description: Dose=0.01uM, 6-chloro-3-(3-(dimethylamino)propyl)-2-thioxo-2,3-dihydroquinazolin-4(1H)-one, NOX2 inhibitors targeting CYBB (Novartis, 16384282)
Link: https://pubchem.ncbi.nlm.nih.gov/compound/16384282
Set type: drug perturbation
Association: gene-drug perturbation associations by differential expression of gene following drug perturbation
Measurement: gene expression by RNA-seq

Increased expression (9):
- TMSB10 (thymosin beta 10)
- LGALS1 (galectin 1)
- NME1 (NME/NM23 nucleoside diphosphate kinase 1)
- APRT (adenine phosphoribosyltransferase)
- MCM4 (minichromosome maintenance complex component 4)
- RPS29 (ribosomal protein S29)
- ROMO1 (reactive oxygen species modulator 1)
- RPL38 (ribosomal protein L38)
- NDUFA11 (NADH:ubiquinone oxidoreductase subunit A11)

Decreased expression (8):
- SMG7 (SMG7 nonsense mediated mRNA decay factor)
- DOHH (deoxyhypusine hydroxylase)
- PSMF1 (proteasome inhibitor subunit 1)
- UBAP2L (ubiquitin associated protein 2 like)
- AP3D1 (adaptor related protein complex 3 subunit delta 1)
- DHRS2 (dehydrogenase/reductase 2)
- PDLIM7 (PDZ and LIM domain 7)
- PKM (pyruvate kinase M1/2)
